Organism: Homo sapiens
Source: Enrichr library LINCS L1000 Chem Pert
Set type: genes differentially expressed after treatment with a drug or compound
Resource: https://clue.io/

Up-regulated or higher (24):
GAR1, KLHL26, C2CD5, ASS1, MRM2, CHAC1, EHMT1, CCL5, ADGRE5, KCNMA1, EDEM1, CEP97, HNRNPF, KRT5, DOCK6, AMDHD2, ZNF329, NQO2, RREB1, CDH3, MAGOHB, CDHR1, ADCY2, AFF1

Down-regulated or lower (9):
MELK, CPNE6, FAM53B, DNAAF2, ASGR1, COCH, TUBB6, KIFBP, CDC45

Gene set: CPC006 A375 24H-purmorphamine-44.4
